# Proglumide_NCI-H661

Organism: Homo sapiens
Source: Harmonizome dataset Tahoe Therapeutics Tahoe 100M Perturbation Atlas
Set type: drug perturbation
Association: gene-drug perturbation associations by differential expression of gene following drug perturbation
Measurement: gene expression by RNA-seq

Proglumide perturbation in NCI-H661 cell line (Tahoe Therapeutics)

Increased expression (100):
B2M NFKBIA RPS12 PTMA CITED2 DSCAM SETD5 UACA RPS2 ISG15 CHD1 THOC2 PDIA3 NTM PRTG P4HA1 ZC3HAV1 NFAT5 BNIP3 ERO1A TSC22D2 RPS6 IFIH1 PLPP1 RAB1A
SERF2 SRSF11 CRY1 PGK1 AKAP13 CLU TGFB2 ANP32B RPL23 RBPJ VEGFA SNX6 EGLN1 TMEM165 STAT1 CSNK1A1 RB1CC1 PLS3 SMG1 RCOR1 SRRM2 NFE2L1 TBC1D12 TLK1 KMT2C
SREBF2 PFKFB4 RPS7 DDIT4 ZFP36 ANXA5 SCN9A PRRC2C POLR2B RIGI MAP4K4 SRPK2 SOX2 DCBLD2 ANKRD12 GPBP1 HSP90B1 RPL21 AKAP12 TMED4 RPS6KC1 H1-4 HECTD4 PTBP3 RPS8
MDK NUCB2 NCKAP1 AKAP9 ZFP36L1 SEC24A RAB6A RYK SLC2A3 GAPDH SLK MMAB MIER1 ESYT2 MSN PPP3R1 ARID1B KHDRBS1 DENR SBNO1 RACK1 FOXG1 SEC24D ANKRD33B RPS29

Decreased expression (100):
CDH6, ERBB4, CADM2, HNRNPA2B1, THBS1, ZFAND3, PEG10, GPC3, TMSB4X, RERE, IMMP2L, HSPA5, CDH10, HSPD1, PRKDC, ACTG1, HDAC9, HSP90AA1, SLIT2, VIM, CTNNA2, TRIO, AHNAK, TENM3, HCN1,
ADGRL3, NPAS3, SYT1, HNRNPL, CSMD3, ACTN4, APP, EMP1, RAD51B, ZEB2, ARL6IP1, JMJD1C, HS3ST5, COL5A2, NCAM2, MKI67, ADGRL2, IGF1R, SHROOM3, MKLN1, TRPS1, ZNF292, SEMA3D, RBMS3, HNRNPH1,
PPP1R12A, ROBO1, BACH2, ENAH, MATR3, NFIA, DNAJC1, CDC50A, CLTC, PCLO, POLR2A, MRPS30, SLC38A2, GNB1, ABI2, NF1, LAMC1, ATP5F1B, DST, METAP2, ZFR, DNAH14, SMG7, CENPF, SERBP1,
PTGES3, SMYD3, TAS2R14, CDK6, TBL1XR1, CDC73, FAM171B, DYNC1H1, CBX3, FOXP2, EIF4A2, IGF2BP3, RPL19, LRPPRC, BRMS1L, FBL, RPS16, YWHAZ, WDR70, KIAA1328, G2E3, PCDH7, PARD3B, CPLANE1, KCNQ5
